Organism: Homo sapiens
Source: Enrichr library LINCS L1000 Chem Pert
Set type: genes differentially expressed after treatment with a drug or compound
Resource: https://clue.io/

Up-regulated or higher (134):
SMC3, HLF, IDH3G, CDK5R1, DNAI2, ZNF148, CDC14B, SYK, ZXDB, ALDOB, GJB3, AZGP1P1, ARF6, ZNF132, ZWILCH, TMEM230, CLN5, ARHGEF15, EDA, ARHGEF3, AGR2, ITCH, ERGIC3, LAMB4, HLTF,
ITPR1, PCGF2, ARID5B, PREPL, ARPC2, VAV3, HTR5A, KDR, CDC25B, GGA2, ATP2B1, CEP76, FDFT1, ADH5, BCLAF1, ERBIN, DCAF11, MFNG, IL21R, PRDX2, CDK12, CLDN7, SUB1, DLEU2, TBC1D1,
ATP6V1C1, GM2A, PSRC1, DBH, CHD4, ERLIN1, CFH, KAT8, PRPF18, ESR1, ENPP1, FRMPD1, HMGA2, ATP2B3, ADRB2, ATP2B2, IL16, RAP1GAP, ST8SIA3, HEBP1, ACTG1, CALM1, DDIT4, CCDC106, WSB1,
APMAP, SYNGR3, MAP7D1, FOXN3, FZD3, DDX28, PTPN22, TALDO1, JUN, MLN, BNC2, IL17RC, DDX31, ARIH2, BTN3A2, DPP3, ZWINT, CAST, ANKRA2, HACL2, CDC40, KIF2C, ZXDC, CDKN2A, CCR9,
ACAA2, SH3BP5, APEH, TANC2, AK2, ADGRG1, PAX8, ATF2, CACNA1A, ABCA6, ADRA1A, ZNHIT2, CERS4, HNRNPA3, FAM149B1, TMCO1, CAPZA2, NR3C1, HLA-DRA, NALF1, PPIL2, OGFRL1, DKK3, ASIC2, IDS,
AP1M2, RAC2, NFKBIA, ABCA5, ATXN10, ADCYAP1, AP1S1, LILRB3, NCK1

Down-regulated or lower (71):
- AAK1 (AP2 associated kinase 1)
- ABHD5 (abhydrolase domain containing 5, lysophosphatidic acid acyltransferase)
- ADAM23 (ADAM metallopeptidase domain 23)
- AGGF1 (angiogenic factor with G-patch and FHA domains 1)
- ALAS1 (5'-aminolevulinate synthase 1)
- ALDH3B1 (aldehyde dehydrogenase 3 family member B1)
- ALDH4A1 (aldehyde dehydrogenase 4 family member A1)
- ALDH6A1 (aldehyde dehydrogenase 6 family member A1)
- ALDOA (aldolase, fructose-bisphosphate A)
- ANGPT2 (angiopoietin 2)
- ANK2 (ankyrin 2)
- AP3S2 (adaptor related protein complex 3 subunit sigma 2)
- ASGR2 (asialoglycoprotein receptor 2)
- ATP8B2 (ATPase phospholipid transporting 8B2)
- ATXN7L1 (ataxin 7 like 1)
- B4GALT1 (beta-1,4-galactosyltransferase 1)
- BLCAP (BLCAP apoptosis inducing factor)
- CAPRIN2 (caprin family member 2)
- CASKIN2 (CASK interacting protein 2)
- CASP6 (caspase 6)
- CCDC198 (coiled-coil domain containing 198)
- CCKBR (cholecystokinin B receptor)
- CCT8L2 (chaperonin containing TCP1 subunit 8 like 2)
- CD3E (CD3 epsilon subunit of T-cell receptor complex)
- CDC45 (cell division cycle 45)
- CDH2 (cadherin 2)
- CHST3 (carbohydrate sulfotransferase 3)
- CLEC16A (C-type lectin domain containing 16A)
- CLIC4 (CLIC family member 4)
- CNTN2 (contactin 2)
- COL4A3 (collagen type IV alpha 3 chain)
- CORO1A (coronin 1A)
- CRK (CRK proto-oncogene, adaptor protein)
- CYB5B (cytochrome b5 type B)
- CYP1A1 (cytochrome P450 family 1 subfamily A member 1)
- CYP2E1 (cytochrome P450 family 2 subfamily E member 1)
- DENR (density regulated re-initiation and release factor)
- DHRS12 (dehydrogenase/reductase 12)
- DIAPH1 (diaphanous related formin 1)
- DLG3 (discs large MAGUK scaffold protein 3)
- DPT (dermatopontin)
- DRD1 (dopamine receptor D1)
- EEF1D (eukaryotic translation elongation factor 1 delta)
- FH (fumarate hydratase)
- GAR1 (GAR1 ribonucleoprotein)
- GDPD5 (glycerophosphodiester phosphodiesterase domain containing 5)
- GIT2 (GIT ArfGAP 2)
- GP6 (glycoprotein VI platelet)
- GTF2E2 (general transcription factor IIE subunit 2)
- GZMK (granzyme K)
- H4C4 (H4 clustered histone 4)
- HADHA (hydroxyacyl-CoA dehydrogenase trifunctional multienzyme complex subunit alpha)
- HCG4B (HLA complex group 4B)
- HDAC6 (histone deacetylase 6)
- HS3ST1 (heparan sulfate-glucosamine 3-sulfotransferase 1)
- IGFBP1 (insulin like growth factor binding protein 1)
- INPP1 (inositol polyphosphate-1-phosphatase)
- JMJD7 (jumonji domain containing 7)
- KCND2 (potassium voltage-gated channel subfamily D member 2)
- LIMK2 (LIM domain kinase 2)
- MBNL1 (muscleblind like splicing regulator 1)
- MTCL1 (microtubule crosslinking factor 1)
- NIBAN1 (niban apoptosis regulator 1)
- OR2W1 (olfactory receptor family 2 subfamily W member 1)
- PAGR1 (PAXIP1 associated glutamate rich protein 1)
- RETREG2 (reticulophagy regulator family member 2)
- RPL39L (ribosomal protein L39 like)
- SATB1 (SATB homeobox 1)
- SENP6 (SUMO specific peptidase 6)
- SESN1 (sestrin 1)
- SHB (SH2 domain containing adaptor protein B)

Gene list: CPC006 HCT116 6H-ingenol 3, 20-dibenzoate-10.0
